NEUROG3 OE MOUSE GSE3653 CREEDSID GENE 1658 DOWN
Mus musculus (genes given as human orthologs), ChEA3 benchmark signatures

Content: genes that go down after a single transcription factor is knocked out, knocked down or overexpressed (GEO study)

Genes (260):
ACLY, AHCY, ALDOA, APEX1, ARL6IP1, ATP5F1A, ATP5F1B, ATP5F1E, ATP5MC2, ATP5MC3, ATP5MF, ATP5PD, ATP5PO, ATP6V0D1, ATP6V1F, BANF1, BAX, BEX3, BIRC5, BNIP3, BSG, BTF3, CANX, CCNB1, CCT7,
CCT8, CDC37, CDK1, CHCHD10, CHCHD2, CKS2, CLK1, COPS6, COX4I1, COX5B, COX6A1, COX6C, COX7A2, COXFA4, DCTPP1, DDIT4, DEK, DNMT3B, DNMT3L, DPPA4, DPY30, ECHS1, EEF1D, EEF2, EIF3K,
EIF4A1, EIF4B, EIF5A, ELOB, ERH, EXOSC7, FABP5, FAU, FBL, FBXO5, FDPS, FKBP4, FTH1, GALK1, GAPDH, GAS5, GET3, GLDC, GLO1, GNG3, GOT1, GPX1, GPX4, GSTA4, GSTP1,
H2AZ2, H3-3A, HAT1, HINT1, HK2, HMGB1, HMGB2, HMGCS1, HNRNPA1, HNRNPF, HSP90AA1, HSPD1, IFITM1, IFITM2, IFITM3, ISYNA1, KARS1, KLHL13, L1TD1, LDHA, LDHB, LSM4, LSM5, MCM7, MDK,
MIF, MKRN1, MRPL12, MRPL18, MRPL24, MRPL42, MRPS16, MSH2, MSH6, MSMO1, MT1A, MT2A, MYL6, NACA, NASP, NDUFA2, NDUFA3, NDUFA6, NDUFA7, NDUFC1, NDUFS2, NDUFS6, NDUFV3, NEDD4, NEDD8,
NHP2, NME1, NOP10, NSUN2, NT5DC2, NUCLEOLIN, NUDC, NUTF2, OST4, OTX2, PAICS, PARK7, PBDC1, PCNA, PDIA3, PFKL, PFN1, PGAM1, PGK1, PHB1, PHC1, PIGQ, PIM2, PKM, PMM1,
POLR2I, POU5F1, PPIA, PPID, PPP1CA, PPP4C, PRMT1, PRPS1, PSAT1, PSMA4, PSMA7, PSMB2, PSMB3, PSMB5, PSMB6, PSMB7, PSMC3, PSMC5, PSMD8, PTCH1, PTGES3, PTMA, QDPR, RANBP1, RARS1,
RCC2, RFC5, RPA1, RPL10, RPL10A, RPL11, RPL12, RPL13, RPL13A, RPL19, RPL22L1, RPL24, RPL32, RPL36, RPL36A, RPL36AL, RPL37A, RPL38, RPL41, RPL8, RPLP0, RPLP1, RPLP2, RPS10, RPS12,
RPS15, RPS19, RPS2, RPS24, RPS25, RPS27L, RPS4XP3, RPS5, RPS6KA6, RPS7, RPS9, RRM2, RUVBL2, SAP30, SARS1, SDHB, SEC61G, SET, SINHCAF, SKP1, SLC25A5, SLC7A3, SNHG3, SNRPD1, SNRPD2,
SNRPD3, SNRPE, SNRPF, SNRPG, SNX2, SQLE, SRM, SRSF1, STIP1, STMN1, SYCE2, TALDO1, TARS1, TBCB, TDH, TECR, TFRC, TIMM13, TPI1, TRH, TUBA4A, TWF2, U2AF1, UBE2C, UBE2S,
UBE2T, UBXN1, UCHL3, UHRF1, UPP1, UQCR11, UQCRH, USP28, VCP, YWHAE
